Set: 0179445-0000-4758
Species: Homo sapiens
Database: Harmonizome dataset CMAP Signatures of Differentially Expressed Genes for Small Molecules
Set type: small molecule perturbation
Association: gene-small molecule associations by differential expression of gene following small molecule perturbation
Measurement: gene expression by microarray

Increased expression (99):
- TOP3A (DNA topoisomerase III alpha)
- CDHR2 (cadherin related family member 2)
- MTA1 (metastasis associated 1)
- SCN10A (sodium voltage-gated channel alpha subunit 10)
- SLC7A8 (solute carrier family 7 member 8)
- NR4A2 (nuclear receptor subfamily 4 group A member 2)
- LINC00597 (long independently transcribed non-coding RNA 597)
- CCND2 (cyclin D2)
- SNED1 (sushi, nidogen and EGF like domains 1)
- SMC4 (structural maintenance of chromosomes 4)
- TTC39A (tetratricopeptide repeat domain 39A)
- TMEM45A (transmembrane protein 45A)
- ITGBL1 (integrin subunit beta like 1)
- ERBB4 (erb-b2 receptor tyrosine kinase 4)
- AQP1 (aquaporin 1 (Colton blood group))
- NEUROD1 (neuronal differentiation 1)
- CCDC28B (coiled-coil domain containing 28B)
- EMID1 (EMI domain containing 1)
- GNG13 (G protein subunit gamma 13)
- EDN1 (endothelin 1)
- SCN11A (sodium voltage-gated channel alpha subunit 11)
- MALL (mal, T cell differentiation protein like)
- ABCC3 (ATP binding cassette subfamily C member 3)
- FBXL7 (F-box and leucine rich repeat protein 7)
- BMP1 (bone morphogenetic protein 1)
- HFE (homeostatic iron regulator)
- GLP1R (glucagon like peptide 1 receptor)
- TRANK1 (tetratricopeptide repeat and ankyrin repeat containing 1)
- MED25 (mediator complex subunit 25)
- PTPRJ (protein tyrosine phosphatase receptor type J)
- BAZ2A (bromodomain adjacent to zinc finger domain 2A)
- UTS2 (urotensin 2)
- SLC24A1 (solute carrier family 24 member 1)
- MARK4 (microtubule affinity regulating kinase 4)
- INPP4A (inositol polyphosphate-4-phosphatase type I A)
- OSGIN1 (oxidative stress induced growth inhibitor 1)
- REL (REL proto-oncogene, NF-kB subunit)
- PLXNA2 (plexin A2)
- MC2R (melanocortin 2 receptor)
- GPATCH4 (G-patch domain containing 4 (gene/pseudogene))
- CTBS (chitobiase)
- CIDEB (cell death inducing DFFA like effector b)
- DUSP13B (dual specificity phosphatase 13B)
- ADTRP (androgen dependent TFPI regulating protein)
- MNMIP1 (manchette microtubule inner protein 1)
- SEMA4G (semaphorin 4G)
- PTHLH (parathyroid hormone like hormone)
- ICOSLG (inducible T cell costimulator ligand)
- ZNF362 (zinc finger protein 362)
- SMAD1 (SMAD family member 1)
- UBR4 (ubiquitin protein ligase E3 component n-recognin 4)
- TBC1D2 (TBC1 domain family member 2)
- LAT2 (linker for activation of T cells family member 2)
- LAMB4 (laminin subunit beta 4)
- RNF125 (ring finger protein 125)
- DSC3 (desmocollin 3)
- SYT5 (synaptotagmin 5)
- RELB (RELB proto-oncogene, NF-kB subunit)
- SYT12 (synaptotagmin 12)
- XYLB (xylulokinase)
- HPS1 (HPS1 biogenesis of lysosomal organelles complex 3 subunit 1)
- KCNK12 (potassium two pore domain channel subfamily K member 12)
- VNN2 (vanin 2)
- ZCCHC24 (zinc finger CCHC-type containing 24)
- GSK3A (glycogen synthase kinase 3 alpha)
- PKNOX1 (PBX/knotted 1 homeobox 1)
- TCP11L1 (t-complex 11 like 1)
- SLC6A6 (solute carrier family 6 member 6)
- MAPK11 (mitogen-activated protein kinase 11)
- OR2B6 (olfactory receptor family 2 subfamily B member 6)
- CCDC134 (coiled-coil domain containing 134)
- SHFL (shiftless antiviral inhibitor of ribosomal frameshifting)
- RPS6KA2 (ribosomal protein S6 kinase A2)
- HERC3 (HECT and RLD domain containing E3 ubiquitin protein ligase 3)
- HLCS (holocarboxylase synthetase)
- SLC30A4 (solute carrier family 30 member 4)
- LTBP4 (latent transforming growth factor beta binding protein 4)
- PRDM14 (PR/SET domain 14)
- EDNRA (endothelin receptor type A)
- RAB3IL1 (RAB3A interacting protein like 1)
- RBBP9 (RB binding protein 9, serine hydrolase)
- C10orf95 (chromosome 10 open reading frame 95)
- KCNJ5 (potassium inwardly rectifying channel subfamily J member 5)
- S100A8 (S100 calcium binding protein A8)
- KCNH2 (potassium voltage-gated channel subfamily H member 2)
- PLCD1 (phospholipase C delta 1)
- UNC13A (unc-13 homolog A)
- FMO4 (flavin containing dimethylaniline monoxygenase 4)
- CCL22 (C-C motif chemokine ligand 22)
- CDC14B (cell division cycle 14B)
- GRIP2 (glutamate receptor interacting protein 2)
- CXCL8 (C-X-C motif chemokine ligand 8)
- HRK (harakiri, BCL2 interacting protein)
- PRAMEF11 (PRAME family member 11)
- FRMD8 (FERM domain containing 8)
- RBMS2 (RNA binding motif single stranded interacting protein 2)
- FBLN1 (fibulin 1)
- TRIM10 (tripartite motif containing 10)
- SLC10A1 (solute carrier family 10 member 1)

Decreased expression (100):
- ABCC2 (ATP binding cassette subfamily C member 2)
- AKR1B1 (aldo-keto reductase family 1 member B)
- AKT2 (AKT serine/threonine kinase 2)
- ALKBH4 (alkB homolog 4, lysine demethylase)
- AMPD1 (adenosine monophosphate deaminase 1)
- AMT (aminomethyltransferase)
- ARSB (arylsulfatase B)
- ATAT1 (alpha tubulin acetyltransferase 1)
- BATF (basic leucine zipper ATF-like transcription factor)
- C1orf105 (chromosome 1 open reading frame 105)
- C1orf21 (chromosome 1 open reading frame 21)
- CASP3 (caspase 3)
- CCNO (cyclin O)
- CD34 (CD34 molecule)
- CES3 (carboxylesterase 3)
- CFAP69 (cilia and flagella associated protein 69)
- CUZD1 (CUB and zona pellucida like domains 1)
- CXADR (CXADR cell adhesion molecule)
- DYSF (dysferlin)
- ELMO3 (engulfment and cell motility 3)
- ELP6 (elongator acetyltransferase complex subunit 6)
- ETAA1 (ETAA1 activator of ATR kinase)
- EXTL3 (exostosin like glycosyltransferase 3)
- FAM110B (family with sequence similarity 110 member B)
- FAM120C (family with sequence similarity 120 member C)
- GADD45G (growth arrest and DNA damage inducible gamma)
- GIT1 (GIT ArfGAP 1)
- GNA14 (G protein subunit alpha 14)
- GSPT2 (G1 to S phase transition 2)
- GTF3C5 (general transcription factor IIIC subunit 5)
- H2AC13 (H2A clustered histone 13)
- HAMP (hepcidin antimicrobial peptide)
- HCG4 (HLA complex group 4)
- HIVEP3 (HIVEP zinc finger 3)
- HTR1E (5-hydroxytryptamine receptor 1E)
- IFI27 (interferon alpha inducible protein 27)
- IFI6 (interferon alpha inducible protein 6)
- IFT54 (intraflagellar transport 54)
- JMJD4 (jumonji domain containing 4)
- KCNMB1 (potassium calcium-activated channel subfamily M regulatory beta subunit 1)
- KCTD17 (potassium channel tetramerization domain containing 17)
- KDM5C (lysine demethylase 5C)
- KDM8 (lysine demethylase 8 (putative))
- KLK5 (kallikrein related peptidase 5)
- LAMP3 (lysosome associated membrane protein 3)
- LARP6 (La ribonucleoprotein 6, translational regulator)
- LHX1 (LIM homeobox 1)
- LHX6 (LIM homeobox 6)
- LMO2 (LIM domain only 2)
- LTBP2 (latent transforming growth factor beta binding protein 2)
- LY6G6C (lymphocyte antigen 6 family member G6C)
- MFGE8 (milk fat globule EGF and factor V/VIII domain containing)
- MRPS18C (mitochondrial ribosomal protein S18C)
- MYLK (myosin light chain kinase)
- NAA80 (N-alpha-acetyltransferase 80, NatH catalytic subunit)
- NDUFAF5 (NADH:ubiquinone oxidoreductase complex assembly factor 5)
- NFKBIL1 (NFKB inhibitor like 1)
- NIPAL2 (NIPA like domain containing 2)
- NME5 (NME/NM23 family member 5)
- NOCT (nocturnin)
- NPR3 (natriuretic peptide receptor 3)
- NXPH4 (neurexophilin 4)
- OGDH (oxoglutarate dehydrogenase)
- PACS1 (phosphofurin acidic cluster sorting protein 1)
- PAOX (polyamine oxidase)
- PARD6A (par-6 family cell polarity regulator alpha)
- PAX9 (paired box 9)
- PCOTH (prostate and testis expressed opposite C1QTNF9B and MIPEP)
- PGP (phosphoglycolate phosphatase)
- PLA2G10 (phospholipase A2 group X)
- PMM1 (phosphomannomutase 1)
- POLR1F (RNA polymerase I subunit F)
- QPCTL (glutaminyl-peptide cyclotransferase like)
- RCN1 (reticulocalbin 1)
- SERGEF (secretion regulating guanine nucleotide exchange factor)
- SIPA1 (signal-induced proliferation-associated 1)
- SLC17A2 (solute carrier family 17 member 2)
- SLC25A22 (solute carrier family 25 member 22)
- SLC2A6 (solute carrier family 2 member 6)
- SLC9A5 (solute carrier family 9 member A5)
- SMARCD3 (SWI/SNF related BAF chromatin remodeling complex subunit D3)
- SMR3A (submaxillary gland androgen regulated protein 3A)
- STEAP1 (STEAP family member 1)
- STK16 (serine/threonine kinase 16)
- SULT1B1 (sulfotransferase family 1B member 1)
- SUN2 (Sad1 and UNC84 domain containing 2)
- TARP (TCR gamma alternate reading frame protein)
- TCTA (T cell leukemia translocation altered)
- TMEM121 (transmembrane protein 121)
- TUBA3C (tubulin alpha 3c)
- UBQLN4 (ubiquilin 4)
- UNC93B1 (unc-93B1 regulator of TLR signaling)
- UPK3B (uroplakin 3B)
- USB1 (U6 snRNA biogenesis phosphodiesterase 1)
- VEGFB (vascular endothelial growth factor B)
- VPS9D1 (VPS9 domain containing 1)
- ZIC3 (Zic family zinc finger 3)
- ZNF423 (zinc finger protein 423)
- ZNF428 (zinc finger protein 428)
- ZNF446 (zinc finger protein 446)
